Gene list: thiostrepton-4563
Species: Homo sapiens
Database: Harmonizome dataset CMAP Signatures of Differentially Expressed Genes for Small Molecules
Set type: small molecule perturbation
Association: gene-small molecule associations by differential expression of gene following small molecule perturbation
Measurement: gene expression by microarray

Increased expression (97):
ACRV1, ACSBG2, ACTA1, ADAMTS1, AFDN, ALOXE3, ANTXR1, APBB2, ARHGAP28, ATF3, ATP2B2, CADM3, CDKN1A, CFTR, CHST5, CNTNAP2, CYP2A6, CYP3A4, CYTH4, DCSTAMP, DDIT4, DIDO1, DMP1, DNAJB1, DNAJB4,
DNAJB9, DUSP1, DYM, EGLN3, EYA3, F5, FGB, FLJ11292, GABRA2, GRM8, GTF3C2, HERPUD1, HGFAC, HLA-DMB, HMOX1, HSPA1A, HSPA6, HSPB8, IL4, INSIG1, JPH3, KCNE2, KCNJ1, KLHL20, KLK11,
KRT31, KRT33A, LAX1, LRRTM2, MAP3K9, MDM2, MIR22HG, MYBPC3, NDUFB7, NFIB, NPIPB15, NR4A1, NUP160, OR7E24, OSGIN1, PCDHGB5, PCSK6, PDCD2, PDE4D, PDGFRA, PLA2R1, PLAG1, PTGDR2, RAB11FIP3, RBM34,
RBMS2, RETN, RGCC, RIBC2, RND1, RPS3A, SENP6, SLC12A5, SLC19A3, SLC1A7, SLC6A6, SLC7A11, SLCO1B1, SLCO2A1, SORBS1, STK3, SUPT20H, TAF1C, TNFSF9, TTC38, UBE2I, VLDLR

Decreased expression (98):
- ACBD4 (acyl-CoA binding domain containing 4)
- ACTR8 (actin related protein 8)
- ADAT1 (adenosine deaminase tRNA specific 1)
- ADCY6 (adenylate cyclase 6)
- ADGRG6 (adhesion G protein-coupled receptor G6)
- AHNAK2 (AHNAK nucleoprotein 2)
- AMDHD2 (amidohydrolase domain containing 2)
- ANKRA2 (ankyrin repeat family A member 2)
- ANP32A-IT1 (ANP32A intronic transcript 1)
- AP4M1 (adaptor related protein complex 4 subunit mu 1)
- APOBEC3C (apolipoprotein B mRNA editing enzyme catalytic subunit 3C)
- ASPSCR1 (ASPSCR1 tether for SLC2A4, UBX domain containing)
- BAK1 (BCL2 antagonist/killer 1)
- BCKDHA (branched chain keto acid dehydrogenase E1 subunit alpha)
- BHLHE41 (basic helix-loop-helix family member e41)
- C1QTNF1 (C1q and TNF related 1)
- CENPB (centromere protein B)
- CEP112 (centrosomal protein 112)
- CFAP44 (cilia and flagella associated protein 44)
- CLEC16A (C-type lectin domain containing 16A)
- CSGALNACT1 (chondroitin sulfate N-acetylgalactosaminyltransferase 1)
- CSRNP3 (cysteine and serine rich nuclear protein 3)
- CSTF3 (cleavage stimulation factor subunit 3)
- CXCL1 (C-X-C motif chemokine ligand 1)
- CYP2R1 (cytochrome P450 family 2 subfamily R member 1)
- DNAAF11 (dynein axonemal assembly factor 11)
- DNAL4 (dynein axonemal light chain 4)
- DPM2 (dolichyl-phosphate mannosyltransferase subunit 2, regulatory)
- EEF2KMT (eukaryotic elongation factor 2 lysine methyltransferase)
- EPN3 (epsin 3)
- ERF (ETS2 repressor factor)
- FADD (Fas associated via death domain)
- FAM131B (family with sequence similarity 131 member B)
- FAM50B (family with sequence similarity 50 member B)
- FANCF (FA complementation group F)
- FJX1 (four-jointed box kinase 1)
- FZD8 (frizzled class receptor 8)
- GNA14 (G protein subunit alpha 14)
- GPR87 (G protein-coupled receptor 87)
- GUCY1A1 (guanylate cyclase 1 soluble subunit alpha 1)
- H1-0 (H1.0 linker histone)
- HAS2 (hyaluronan synthase 2)
- HOXC8 (homeobox C8)
- INCENP (inner centromere protein)
- KRCC1 (lysine rich coiled-coil 1)
- LIME1 (Lck interacting transmembrane adaptor 1)
- LMNB1 (lamin B1)
- LOC202181
- MAVS (mitochondrial antiviral signaling protein)
- MCM3AP-AS1 (MCM3AP antisense RNA 1)
- MEIS3P1 (Meis homeobox 3 pseudogene 1)
- METTL25B (methyltransferase like 25B)
- MITF (melanocyte inducing transcription factor)
- NDP (norrin cystine knot growth factor NDP)
- NFKBIL1 (NFKB inhibitor like 1)
- NIT1 (nitrilase 1)
- NLRX1 (NLR family member X1)
- NME5 (NME/NM23 family member 5)
- NMRK1 (nicotinamide riboside kinase 1)
- NR1H3 (nuclear receptor subfamily 1 group H member 3)
- OSMR (oncostatin M receptor)
- PARD6A (par-6 family cell polarity regulator alpha)
- PARP3 (poly(ADP-ribose) polymerase family member 3)
- PLAT (plasminogen activator, tissue type)
- PLEKHB1 (pleckstrin homology domain containing B1)
- PSRC1 (proline and serine rich coiled-coil 1)
- PYCR3 (pyrroline-5-carboxylate reductase 3)
- RNF125 (ring finger protein 125)
- RUNX1-IT1 (RUNX1 intronic transcript 1)
- RWDD2B (RWD domain containing 2B)
- SAYSD1 (SAYSVFN motif domain containing 1)
- SERPIND1 (serpin family D member 1)
- SLC25A10 (solute carrier family 25 member 10)
- SLC29A2 (solute carrier family 29 member 2)
- SLC2A10 (solute carrier family 2 member 10)
- SLC35H1 (solute carrier family 35 member H1)
- SMUG1 (single-strand-selective monofunctional uracil-DNA glycosylase 1)
- STK16 (serine/threonine kinase 16)
- STON1 (stonin 1)
- SYTL2 (synaptotagmin like 2)
- TENM4 (teneurin transmembrane protein 4)
- TERF2 (telomeric repeat binding factor 2)
- TMEM209 (transmembrane protein 209)
- TMEM242 (transmembrane protein 242)
- TRAPPC14 (trafficking protein particle complex subunit 14)
- TRIM66 (tripartite motif containing 66)
- TRIM9 (tripartite motif containing 9)
- TRIOBP (TRIO and F-actin binding protein)
- TRPV1 (transient receptor potential cation channel subfamily V member 1)
- TUBA3C (tubulin alpha 3c)
- UBTF (upstream binding transcription factor)
- UQCC1 (ubiquinol-cytochrome c reductase complex assembly factor 1)
- ZHX2 (zinc fingers and homeoboxes 2)
- ZNF32 (zinc finger protein 32)
- ZNF629 (zinc finger protein 629)
- ZNF667 (zinc finger protein 667)
- ZNF747 (zinc finger protein 747)
- ZNF76 (zinc finger protein 76)
